LJP005 HA1E 24H-AS-601245-3.33
Homo sapiens, Enrichr library LINCS L1000 Chem Pert

Set type: genes differentially expressed after treatment with a drug or compound
Resource: https://clue.io/

Up-regulated or higher (135):
PRKAR2B TRBC1 CCL19 PCDH17 HSP90B1 MMP9 CD163 COLEC12 CPE CLU IDO1 SCG2 C1QB ENO2 FCER1G PI3 TPSB2 COL6A3 TRIB2 MT1X LTB LRRC15 PRSS21 SFTPA2 ANGPTL2
LGALS3 PLVAP TPSAB1 CP APMAP HLA-DQA1 ZNF331 RGS1 GSTT1 MT1F FOS F13A1 TMEM50B CCL20 CHN1 JAG1 SPARCL1 IFI30 PTPRC MT1H CXADR RNASE1 HMGN5 GPM6A CCL5
CD2 KCNJ2 LAPTM5 CTSK LAMP3 AQP1 RGS16 TIMP3 CCL2 CD9 GZMK NR4A2 CSTA ITGB2 EPHX1 RCAN2 CAMP A2M IFITM2 IDS CNPY3 S100A8 KIT SHTN1 SLC1A3
KRT6A SELENOP IL7R IFITM1 TYROBP TPD52 SERPINF1 DEFA4 PGGHG CA1 H1-2 COL3A1 C1QA S100A9 HCAR3 LYZ CST3 RGS2 AZU1 GADD45B ETV1 EGR1 VEGFA STEAP1 GZMA
KLRK1 COXFA4L2 GLUL PGC NR4A3 IL2RB CA11 EMP1 SFTPC ATP6V0E2 TPM4 LCK FOXF1 ELANE CHI3L1 TMEM158 SERPING1 NDRG1 MT1M CD8A SAT1 TGFB1 RARRES2 CD74 PECR
MT1E SELENBP1 XCL1 CST7 CXCL9 METRN H2BC21 PTN DPT PRF1

Down-regulated or lower (39):
ASCC3, BAZ1A, BLVRA, CCNA2, CD24, CENPU, CLTA, CYP1B1, DKK1, FHL2, FZD7, GOLGA8A, HMGCS1, IFI16, IGF1R, IGF2BP3, IGFBP4, INSIG1, LSM6, MARCKS, MELK, NAA38, NID2, OAS1, PAX8,
PCM1, POP4, PSMG1, RBPMS, SCGB2A2, SFRP1, SNX11, SPINK1, TIMM9, TNFRSF10B, TRIM29, USP1, XBP1, ZNF185
